# Dihydroergotamine-Mesylate

Organism: Homo sapiens
Source: Enrichr library LINCS L1000 Chem Pert Consensus Sigs
Set type: genes differentially expressed after treatment with a drug or compound
Resource: https://maayanlab.cloud/sigcom-lincs/#/Download

Up-regulated or higher (247):
RGS5, ETV1, TSPAN8, GUCY1A1, CEACAM6, CD180, TOR1A, TYMP, CSK, NOTCH2, ARG1, EHD3, TUBB2A, KIF20A, OSBPL10, MSMB, IFI35, DHRS9, TUFM, SEL1L3, SLC26A2, POLD4, KRT17, RGS4, PRSS21,
HOMER2, SLC15A2, CHL1, BEX4, BST2, LRP4, ATP6V1C1, PGLS, PLIN3, ATP1A2, FGR, TSPAN1, BTK, TMT1A, SYNE2, COG7, SPOCK1, EIF5, TUBB6, SMAP1, HEY1, ARL4A, FABP5, FOXF2, PPOX,
PARP12, PHACTR2, TAF7, ACKR3, CAB39, TMEM47, MEF2C, SLC14A1, DYNC1H1, AKAP12, ITGAE, PNISR, ABCA1, F2RL1, BASP1, MAP4K3, FOXC1, GDE1, ABCG2, ST6GAL1, CD164, RGS20, CAMP, MFAP2, MCL1,
ANOS1, IKZF1, IRF5, VPS35, ERAP2, AHNAK, EGR2, HMGCS2, LANCL2, FGFR3, PIK3C3, CDH2, NFE2, NR4A1, CEP170, CXADR, PTK2B, B3GALNT1, SPINK2, ADAMTS1, EEF1A2, EML3, KHDRBS3, STX7, INPP5F,
HHEX, FEZ2, TFEC, FGF13, TMOD1, DMD, DNPH1, IL1R1, SHOC2, CASP2, SGK1, GPR37, CCK, NR4A2, GLIPR1, PLEKHA5, SNAP25, CXCL8, TICAM1, FCRL2, LMO3, LXN, RAB8A, ZNF331, IFIT1,
REEP1, RHEB, MAN1A1, CRISP3, CSRP2, EPHB6, BTBD3, NTS, RUNX1, ATP2A3, MDFIC, CRABP2, LMO2, TMSB15A, MRPS30, CHAC1, CFH, WNT5A, CGA, NTAN1, ETNPPL, LYPLA1, MGLL, PLPPR4, RIMS3,
ARMCX2, TNNT1, TMED5, CLGN, HERC6, CIAO1, LYPD1, PPARG, NANOG, ENTPD3, ALCAM, CXCR4, DLX2, ADA2, SLC4A4, KIT, VSNL1, LTBP1, QPCT, NOLC1, RAB11FIP1, CST6, CTSA, NPAS2, TCF4,
VANGL1, ADAM28, BEX1, AHNAK2, PXDN, TSC22D2, CPS1, BHLHE41, OLFM1, EIF5A, AKT1, MXI1, UTP14A, RPRD1A, ITGA7, RSAD2, VAT1, C7, DAPK1, CORO1C, SWAP70, GABARAPL2, SH3BP4, ATP9A, MX1,
OPHN1, FOSB, MSRB1, CDKN2C, TYRP1, TBC1D9, ISG15, MYH10, CYBA, METTL9, TPD52L1, CRK, PABPC4, GPC3, FAM20B, BDNF, ANKMY2, PSCA, TLE1, FABP4, PEX11A, NT5C2, HOPX, SLC17A7, MN1,
GSDME, GULP1, SLC30A1, DNAJA3, INHBA, VAPB, KCNN4, GSTM3, TMEM158, TLE4, ST3GAL5, PRKCB, IVL, MRTFB, FBXO9, GCA, FAM131A, AKAP7, MSH2, SIRPA, ALDH5A1, OPN3

Down-regulated or lower (247):
LAMA3 FCGR2A SCYL3 RPS25 IL32 ENO2 BAD STC2 RBBP8 CCNF IRX5 C1QB RAPGEF5 GMFG SPARC PCSK6 ZFP36L1 CACNA2D2 TUBB2B CD2 CAPN1 CYP24A1 SCD S100A10 ARHGAP26
NUSAP1 PIH1D1 CTSK SFRP4 TNIK PDE10A C1S PPIB CKS2 OVOL2 ANKRD10 COCH EGFL6 RARRES2 LGALS1 KCTD12 PTGES CLDN4 SORL1 IFITM2 CCNB1IP1 MAL PPA1 SERPINA3 KLRB1
IKBKB GSDMB SCGB1D2 CDKN1B CRISPLD2 CD8A SLC38A1 ASS1 TFF3 TNFRSF21 IL13RA2 NKG7 ARCN1 SLC39A14 FGG HLA-DQB1 SCNN1A NCK1 LEFTY1 AGR2 HOXA10 TYMS ZNF22 TAX1BP3 LRRC15
MFAP5 PLPPR1 RPL36 CDC20 POLR1D TGFBR2 LONP2 ADAMTS5 RORA SLC43A3 KRT15 MMP12 LTF CSF2RB NPRL2 CRABP1 CXCL6 EPHB2 HLA-DPA1 KRT7 GNAS CNPY3 UFM1 AQP3 HOXC10
COL6A2 GNB5 KRT8 CHD7 ABCA3 UGT8 DCPS CCL4 KCNE4 TMPRSS3 PIK3R1 GPX7 RAB33A GYPC SCGB2A1 ENPP2 TXN SERPINA1 CD163 LCK FCGBP STAT4 MRPS16 IL17RB ACAA1
C2 MXRA5 RASGRP1 ACAT1 XCL1 ZW10 AUTS2 SUPV3L1 DENND2D C2CD2L TSPAN4 AACS MMP7 INSM1 GOLM1 SFTPD ZBTB18 TOX3 COL6A1 TESC RBPJ FMOD VCAM1 NFKB2 MRPL57
ATG16L1 SORBS2 SERPING1 DDX10 ALDH3A2 IGFBP2 FAM110B DNAJC12 BRD2 DAXX TBCD PIK3CA OXTR ALDH3A1 BTG1 ITGBL1 DEGS1 CXCL5 RNASE1 GABRP GLB1L2 PPBP ADGRF5 KRT19 HLA-DRA
LSM5 HMGB2 TSPAN15 RTN3 MINDY1 GIMAP5 MYB GNLY FCGR3B TNF ALOX5AP BDH1 IL2RB PCNA TCFL5 ALOX15B IFITM3 SLAMF1 CCL5 PLEKHM1 KDM5A BIRC3 IL21R ZMYND8 DEFB1
GZMA HLA-DMA GZMK PFN1 RCBTB2 CCL20 SAP18 CFB PDZK1IP1 DLG5 C1R S100A8 PARVA BCL2A1 TNFRSF11B GRIA2 HMGB1 WFDC2 CST7 ASPN KRT13 HSPA4L MKNK2 LRRN3 STT3A
CTSE SKAP1 S100A6 EEF1D ATP5MG CHMP4A TMEM14B ADARB1 ISLR PRDX2 ATP5F1E GAS2 IFITM1 CHI3L1 SF3A2 TIMM8B TNFRSF25 ITPR3 BCL7B LDHB COQ8A CRYAB
